Set: Cytarabine (hydrochloride)_AsPC-1
Species: Homo sapiens
Database: Harmonizome dataset Tahoe Therapeutics Tahoe 100M Perturbation Atlas
Description: Cytarabine (hydrochloride) perturbation in AsPC-1 cell line (Tahoe Therapeutics)
Set type: drug perturbation
Association: gene-drug perturbation associations by differential expression of gene following drug perturbation
Measurement: gene expression by RNA-seq

Increased expression (100):
SMURF1 LMTK2 MBOAT2 EPS8 FLNB SDC4 SLMAP PCBP2 AHNAK EEF1A1 OGA PSD3 SPTBN1 MYL6 PPP2R2A ADAM9 B4GALT5 UBA6 ZEB1 GLS2 KRT8 PLEC ITGB1 ABTB2 DSCAM
SMAD3 GRB10 ITGA6 SPAG9 TPM3 ADAM17 NCOA3 PTK2 CCNL1 CDH17 ACTG1 PUM2 FGD4 CCNY HNRNPA1 MYH9 UBR5 ARRDC3 FXR1 ZNF292 TSC22D2 CAPRIN2 DPY19L1 NCKAP1 ACTR3
SMG1 AFDN SLK FAM107B BAIAP2L1 DSPP RTN4 TOP1 RICTOR NEK7 MED13L FAM13A SERTAD2 PICALM ATP13A3 GPCPD1 NOS1AP OSBPL3 PPP1R15A PARD3 YTHDC1 APLP2 ARHGAP26 POTEF ESYT2
PTPN12 CTNNA1 NPM1 MATR3 GOLGA4 PSME4 JMJD1C ITCH NAMPT CORO1C KCMF1 ACVR1 EIF4A2 CHD1 QKI HSPA8 TUFT1 RALB UACA RCOR1 PPFIBP1 PGK1 TNIP1 TRA2A PTPRJ

Decreased expression (100):
TMSB10, GAPDH, ARPC1B, LAMB3, S100A10, VIM, TPT1, ITGA2, EGFR, NDRG1, F3, HMGA1, CD55, SACK1A, DHRS9, LAMA4, IGFBP3, PTMA, HMGA2, FTL, TXNIP, SLC38A2, ANXA2, FTH1, S100A11,
RABGEF1, EGR1, PITPNC1, LAMC2, RPL8, KLF6, NPSR1, LMO7, ZBTB20, DIAPH2, ARPC1A, RPS24, RPL12, RPL37A, RRBP1, TMBIM1, RPL34, ZFP36L1, RPL35A, ARL6IP1, KLK10, RPLP1, VCAN, HERC4, LY6E,
SH3BGRL3, TM4SF1, GREB1L, CEACAM5, FERMT1, AKAP12, RPS23, RPL31, PPDPF, FBXO11, GNAS, EIF1, MYO1E, CSTB, GBE1, RPS8, SLC35F3, RPS13, INTS6, RPS21, S100A6, RPLP2, CALM2, H1-0, HSP90AA1,
PDE4D, RPLP0, CLMP, RPL28, RPS6, HSP90B1, BLZF1, CEACAM6, RPL32, S100A4, RPS25, ERRFI1, PERP, THSD4, MIDN, RASAL2, MARCKS, ZSWIM6, IER3, RPL11, GULP1, TBCA, S100A9, RPS14, RPS27A
